Inversion Ctcf Alters Topology GSE71275 1
Homo sapiens, Enrichr library RNAseq Automatic GEO Signatures Human

Study: GSE71275
Set type: genes differentially expressed between conditions of a GEO RNA-seq study

Up-regulated or higher (250):
FLNB, CFH, KRT18, PPM1L, SEPTIN11, PHLDA1, DST, DNAJA1, AFAP1L1, ZBED2, EPAS1, TNFRSF21, MBD2, PIK3R1, CCNJL, LRRN4, MYO1D, THRB, MARCKSL1, KCNK3, TUBB6, MYL12A, CSF1, USP14, THSD7A,
ATP8B1, PPP1R14C, TGM2, WWC2, CRIM1, PLK2, ANLN, CD9, TTC9, AMIGO2, PTPRF, PODXL, MALT1, LPCAT1, GALNT1, MFGE8, CDH1, LGALS8, GATA6, DHCR24, EMP1, CYTH3, LRP11, MICAL2, MRPS6,
IGFBP7, LIPH, TMOD2, CALM2, KIF26B, ELFN2, SAMD5, TMOD3, MAL2, VASH1, HSPH1, CCNY, PCGF5, GLS, CRLS1, AHR, HDAC1, EFHD1, RND3, FRMD6, PCSK9, RDH10, ACSS2, IDI1, KCNJ2,
SH3BP4, MALL, OPN3, TEAD1, CASK, ANKRD52, KIFC3, TBC1D2, ZNF702P, ALDH7A1, SLC4A7, DUSP4, THBS1, LY6K, ANKRD1, RPL21P75, UBASH3B, CD55, MAPRE2, FHOD3, NAV2, AFAP1L2, NTN4, HMGCS1, IGFBP1,
MAP4K4, COL4A4, TNFAIP8, CHST2, PREX1, LGR5, NFE2L3, CTD-2311M21.2, PIK3R3, SMCHD1, IFFO2, PAQR8, ERRFI1, PTPRD, KITLG, UGT1A6, DDX47, FGF2, PTGR3, ARK2C, ITSN1, CDC20, KRT8, DSTN, BMPR1B,
ITPK1, SORBS2, FNBP1, B4GALT4, FOXA1, MUC5AC, LDHA, FSTL1, TSPAN1, NIN, PLCXD2, UCP2, TGFBR2, PKP2, ARL4C, STK32B, CDH2, ADARB1, PEG10, NFKBIZ, SORT1, KCNIP1, FKBP4, DPYSL3, CCN1,
LPAR1, BEND7, MYOF, CDC42EP3, CSE1L, TMEM178B, GPRC5B, UBE2N, IL1R1, HMGCR, SNX18, COTL1, LMNB1, GPC6, MT2A, ENC1, ABLIM3, CACNB4, CCN2, ME2, BMP2K, PPFIBP2, ATP5PO, SLC20A1, ZNF532,
UACA, MVD, HSPG2, ATP10A, PHACTR2, ABCA3, GNG12, NMT2, PORCN, MTCL1, ATP1B1, TCF7L1, CXCR4, EFNA5, GRAMD2B, EHF, ANXA3, HK2, WNT7B, DNM3, ADGRF1, TPM1, DDAH1, SHISA2, CEMIP2,
BMP6, VCAN, CMIP, NDST1, TBL1X, TRIO, TSHZ1, DOCK4, SLC5A3, CAVIN2, IGFBP3, ACTB, TM4SF18, RAB27B, F2RL1, CCDC68, NCALD, NABP1, IRS1, ARRB1, RNF217, CALM1, SH3RF3, TTL, SDC2,
CDK6, GJA1, ST6GAL2, DNMBP, TMSB4X, ZFHX4, CA12, LITAF, ADCY9, P3H2, BRI3BP, FUS, MIB1, VSIG1, HIVEP1, CYP1B1, FAM107B, MYO10, RASAL2, PRAG1, EEIG1, THEM6, ZDHHC7, PELI1, MTMR6

Down-regulated or lower (250):
SHISA3, TOB1, CTSB, LPIN3, P4HB, KANSL1, TMOD1, STC1, SH3KBP1, DCDC2, EIF1, SEMA3C, PPL, ACVR1B, DHRS3, MYEOV, SRP68, DPP4, NPAS2, PLEKHG4B, SLC7A1, FAM222B, CLU, NBR1, ENAH,
DDIT3, BIVM-ERCC5, SLC44A2, SH2B3, ADCY5, HSPA13, VEGFA, DNAJC3, KAT7, LAMC1, PER1, CALR, KMT2E, FRMD4B, SQSTM1, SCIN, NFIX, RAB34, ETV1, ASNS, UNK, PAPPA2, MBD6, MARCKS, ACER3,
FNDC3B, ELAPOR2, H1-0, ATP6V1A, DOC2B, NME2, PBDC1, DNAH5, MANF, DHX40, GPC4, ARL17A, ZHX3, TOM1L1, SCEL, PLOD2, PLOD1, SUPT6H, ID3, TES, TNIK, FXYD6, ZNF185, PTGS1, XBP1,
HR, ZNF300, VEZF1, TMT1A, KCNE3, ERFE, TNFRSF10B, OSBPL10, GRB7, ADAMTS1, FKBP10, ZBED3, CERS6, MSI2, MAPKAPK3, PRICKLE1, BNIP3L, TRIB2, TRIB3, GDF15, MUC1, HOXB6, HOXB8, TADA3, POU3F3,
NOS1, ANK1, DDX42, SNRK, ARHGEF2, HOXB2, PCGF2, TBCD, ALCAM, SEMA3B, HSPA5, DERL2, ARHGEF3, BHLHE40, ID4, SEMA6A, SUCLG2, IFRD1, PJA2, ITM2B, DUSP6, GPRC5C, ABHD14B, CCDC47, ITGB4,
ITGA3, SEC62, PLXNB1, NFE2L1, HSP90B1, GRB14, MT-CO1, PCDHA12, TRIM37, HKDC1, SHH, ITGB3, SKA2, HOXB9, COX11, RIMKLB, HOXB3, SEPTIN9, TSPAN12, MBTD1, MRC2, DMTF1, CA2, SEL1L3, RNF13,
EVPL, FAS, SPON1, CCN3, PITPNC1, ETV4, PDIA4, ERBB3, ERBB2, ALDH3A2, CGGBP1, NAA50, SEL1L, SEC31A, RRBP1, EMX2, SETX, USP36, DCBLD2, CYS1, PTPN3, MYO1C, TGS1, CREB3L2, MPRIP,
DNAJB9, H3-3B, PCDH1, TJP2, CDK2AP2, CGNL1, ATP2A2, AKR1C1, ZNF148, AARS1, NET1, DZANK1, MRPL10, SLC16A5, FOXC1, SLC3A2, AKR1C3, MTMR4, SLC48A1, RPL19, ITPR3, TMEM252, SPP1, DNAJB11, NME1,
SESTD1, ABCC4, STMN3, ADAMTS9, CLSTN1, SOX9, VAV3, SYVN1, CAPZA2, SREBF1, SLC39A14, CYP2B6, LIG3, NSRP1, MFHAS1, FGFR4, SLFN5, CANX, ID1, ETV5, ARHGAP27, TRAK2, HOOK1, PTPRK, CEBPG,
AKAP9, MET, CASC3, LAMB1, TFDP2, WIPF2, CBX4, MLLT6, TIMP2, AKR1C2, ZFP36L1, ADGRG1, HERPUD1, MED1, RAPH1, CLDN1, ANXA4, TMEM39A, NOSTRIN, TRIM2, TESC, EGR1, WDR91, VEPH1, EDEM1
